# Cloxacillin (sodium)_C-33 A

Organism: Homo sapiens
Source: Harmonizome dataset Tahoe Therapeutics Tahoe 100M Perturbation Atlas
Set type: drug perturbation
Association: gene-drug perturbation associations by differential expression of gene following drug perturbation
Measurement: gene expression by RNA-seq

Cloxacillin (sodium) perturbation in C-33 A cell line (Tahoe Therapeutics)

Increased expression (100):
- ERO1A (endoplasmic reticulum oxidoreductase 1 alpha)
- UBR5 (ubiquitin protein ligase E3 component n-recognin 5)
- JMJD1C (jumonji domain containing 1C)
- USP9X (ubiquitin specific peptidase 9 X-linked)
- EGLN1 (egl-9 family hypoxia inducible factor 1)
- ARID2 (AT-rich interaction domain 2)
- RBPJ (recombination signal binding protein for immunoglobulin kappa J region)
- ZNF638 (zinc finger protein 638)
- ZNF292 (zinc finger protein 292)
- SMYD3 (SET and MYND domain containing 3)
- DST (dystonin)
- NGLY1 (N-glycanase 1)
- KDM3A (lysine demethylase 3A)
- NFIA (nuclear factor I A)
- HELZ (helicase with zinc finger)
- OGA (O-GlcNAcase)
- MLLT10 (MLLT10 histone lysine methyltransferase DOT1L cofactor)
- KMT2C (lysine methyltransferase 2C)
- P4HA1 (prolyl 4-hydroxylase subunit alpha 1)
- NALF1 (NALCN channel auxiliary factor 1)
- STAT1 (signal transducer and activator of transcription 1)
- ZNF608 (zinc finger protein 608)
- PCM1 (pericentriolar material 1)
- EEF1A1 (eukaryotic translation elongation factor 1 alpha 1)
- AUTS2 (activator of transcription and developmental regulator AUTS2)
- NR4A3 (nuclear receptor subfamily 4 group A member 3)
- ARFGEF3 (ARFGEF family member 3)
- DNAJC1 (DnaJ heat shock protein family (Hsp40) member C1)
- KDM2A (lysine demethylase 2A)
- USP34 (ubiquitin specific peptidase 34)
- CABIN1 (calcineurin binding protein 1)
- DYRK1A (dual specificity tyrosine phosphorylation regulated kinase 1A)
- AKT3 (AKT serine/threonine kinase 3)
- ATRN (attractin)
- KMT2E (lysine methyltransferase 2E (inactive))
- PUM2 (pumilio RNA binding family member 2)
- MED13 (mediator complex subunit 13)
- BTAF1 (B-TFIID TATA-box binding protein associated factor 1)
- RERE (arginine-glutamic acid dipeptide repeats)
- MYH10 (myosin heavy chain 10)
- SRSF4 (serine and arginine rich splicing factor 4)
- SLC2A3 (solute carrier family 2 member 3)
- GYS1 (glycogen synthase 1)
- SETD5 (SET domain containing 5)
- DSCAM (DS cell adhesion molecule)
- KDM6A (lysine demethylase 6A)
- ARID1B (AT-rich interaction domain 1B)
- ATP11A (ATPase phospholipid transporting 11A)
- TPD52 (tumor protein D52)
- POLR2A (RNA polymerase II subunit A)
- XPO1 (exportin 1)
- RBM33 (RNA binding motif protein 33)
- ASCC3 (activating signal cointegrator 1 complex subunit 3)
- PHF21A (PHD finger protein 21A)
- RLF (RLF zinc finger)
- BNIP3 (BCL2 interacting protein 3)
- SUN1 (Sad1 and UNC84 domain containing 1)
- IGF2BP3 (insulin like growth factor 2 mRNA binding protein 3)
- ESYT2 (extended synaptotagmin 2)
- TOP2B (DNA topoisomerase II beta)
- RSRC2 (arginine and serine rich coiled-coil 2)
- NCOR1 (nuclear receptor corepressor 1)
- DHX15 (DEAH-box helicase 15)
- TAF15 (TATA-box binding protein associated factor 15)
- NSD3 (nuclear receptor binding SET domain protein 3)
- ERC1 (ELKS/RAB6-interacting/CAST family member 1)
- PDK3 (pyruvate dehydrogenase kinase 3)
- CHD7 (chromodomain helicase DNA binding protein 7)
- ATAD2 (ATPase family AAA domain containing 2)
- DYNC1H1 (dynein cytoplasmic 1 heavy chain 1)
- ANKRD36 (ankyrin repeat domain 36)
- RIGI (RNA sensor RIG-I)
- GSK3B (glycogen synthase kinase 3 beta)
- RNF130 (ring finger protein 130)
- DDX3X (DEAD-box helicase 3 X-linked)
- RTN4 (reticulon 4)
- PDS5B (PDS5 cohesin associated factor B)
- MED13L (mediator complex subunit 13L)
- YEATS2 (YEATS domain containing 2)
- PIAS2 (protein inhibitor of activated STAT 2)
- FBXO11 (F-box protein 11)
- SMAP1 (small ArfGAP 1)
- QKI (QKI, KH domain containing RNA binding)
- SFPQ (splicing factor proline and glutamine rich)
- VCL (vinculin)
- ELF2 (E74 like ETS transcription factor 2)
- H1-0 (H1.0 linker histone)
- MATR3 (matrin 3)
- JARID2 (jumonji and AT-rich interaction domain containing 2)
- USP37 (ubiquitin specific peptidase 37)
- MKI67 (marker of proliferation Ki-67)
- EPB41L2 (erythrocyte membrane protein band 4.1 like 2)
- NUP58 (nucleoporin 58)
- PHIP (PHIP subunit of CUL4-Ring ligase complex)
- ASH1L (ASH1 like histone lysine methyltransferase)
- BRWD3 (bromodomain and WD repeat domain containing 3)
- LSM14A (LSM14A mRNA processing body assembly factor)
- UBA6 (ubiquitin like modifier activating enzyme 6)
- PTPN14 (protein tyrosine phosphatase non-receptor type 14)
- PPFIA1 (PPFI scaffold protein A1)

Decreased expression (100):
- SLIT2 (slit guidance ligand 2)
- NPAS3 (neuronal PAS domain protein 3)
- GAPDH (glyceraldehyde-3-phosphate dehydrogenase)
- HSP90AA1 (heat shock protein 90 alpha family class A member 1)
- RAD51B (RAD51 paralog B)
- TMSB10 (thymosin beta 10)
- TENM3 (teneurin transmembrane protein 3)
- NR5A2 (nuclear receptor subfamily 5 group A member 2)
- PTMA (prothymosin alpha)
- RPL11 (ribosomal protein L11)
- MCTP1 (multiple C2 and transmembrane domain containing 1)
- NUCKS1 (nuclear casein kinase and cyclin dependent kinase substrate 1)
- ZFP36L1 (ZFP36 like 1 zinc finger CCCH-type)
- RPL23 (ribosomal protein L23)
- EFNA5 (ephrin A5)
- RPS21 (ribosomal protein S21)
- HSPD1 (heat shock protein family D (Hsp60) member 1)
- TOX (thymocyte selection associated high mobility group box)
- IFI6 (interferon alpha inducible protein 6)
- RPS8 (ribosomal protein S8)
- CTNNA2 (catenin alpha 2)
- RPS11 (ribosomal protein S11)
- HSP90AB1 (heat shock protein 90 alpha family class B member 1)
- MLIP (muscular LMNA interacting protein)
- SOX2 (SRY-box transcription factor 2)
- GJA1 (gap junction protein alpha 1)
- RPL19 (ribosomal protein L19)
- RPL37A (ribosomal protein L37a)
- RPL32 (ribosomal protein L32)
- ACTG1 (actin gamma 1)
- SOX4 (SRY-box transcription factor 4)
- TPT1 (tumor protein, translationally-controlled 1)
- HMGA1 (high mobility group AT-hook 1)
- MYL12B (myosin light chain 12B)
- RPS24 (ribosomal protein S24)
- TPI1 (triosephosphate isomerase 1)
- ALDH7A1 (aldehyde dehydrogenase 7 family member A1)
- SHROOM3 (shroom family member 3)
- S100A9 (S100 calcium binding protein A9)
- RPL12 (ribosomal protein L12)
- RPS13 (ribosomal protein S13)
- HMGB1 (high mobility group box 1)
- RPLP2 (ribosomal protein lateral stalk subunit P2)
- RPL35A (ribosomal protein L35a)
- NR2F1 (nuclear receptor subfamily 2 group F member 1)
- NEBL (nebulette)
- SLF1 (SMC5/6 complex localization factor 1)
- PFN1 (profilin 1)
- SCD (stearoyl-CoA desaturase)
- RPS3 (ribosomal protein S3)
- GRID2 (glutamate ionotropic receptor delta type subunit 2)
- RPL9 (ribosomal protein L9)
- RAP1B (RAP1B, member of RAS oncogene family)
- OSBPL10 (oxysterol binding protein like 10)
- PRICKLE1 (prickle planar cell polarity protein 1)
- RPS19 (ribosomal protein S19)
- RPL18 (ribosomal protein L18)
- RPL34 (ribosomal protein L34)
- RPS27A (ribosomal protein S27a)
- TOM1L2 (target of myb1 like 2 membrane trafficking protein)
- PABPC1 (poly(A) binding protein cytoplasmic 1)
- ARB2A (ARB2 cotranscriptional regulator A)
- RPL31 (ribosomal protein L31)
- PSMA7 (proteasome 20S subunit alpha 7)
- ENO1 (enolase 1)
- RPL8 (ribosomal protein L8)
- EIF4G3 (eukaryotic translation initiation factor 4 gamma 3)
- RPL36A (ribosomal protein L36a)
- RSL1D1 (ribosomal L1 domain containing 1)
- MYL12A (myosin light chain 12A)
- KTN1 (kinectin 1)
- CADM2 (cell adhesion molecule 2)
- EIF4A1 (eukaryotic translation initiation factor 4A1)
- ISG15 (ISG15 ubiquitin like modifier)
- CBX3 (chromobox 3)
- RPS25 (ribosomal protein S25)
- RACK1 (receptor for activated C kinase 1)
- FTL (ferritin light chain)
- RPS4X (ribosomal protein S4 X-linked)
- VIM (vimentin)
- RPS6 (ribosomal protein S6)
- TOMM20 (translocase of outer mitochondrial membrane 20)
- RPS12 (ribosomal protein S12)
- SERBP1 (SERPINE1 mRNA binding protein 1)
- RPS16 (ribosomal protein S16)
- RPL26 (ribosomal protein L26)
- RPL36 (ribosomal protein L36)
- SEMA3C (semaphorin 3C)
- RPS14 (ribosomal protein S14)
- ATP9A (ATPase phospholipid transporting 9A)
- TENM2 (teneurin transmembrane protein 2)
- TUBB (tubulin beta class I)
- NOP56 (NOP56 ribonucleoprotein)
- APBB2 (amyloid beta precursor protein binding family B member 2)
- GAB2 (GRB2 associated binding protein 2)
- VEGFC (vascular endothelial growth factor C)
- EIF5B (eukaryotic translation initiation factor 5B)
- CARMIL1 (capping protein regulator and myosin 1 linker 1)
- LRRTM4 (leucine rich repeat transmembrane neuronal 4)
- CSDE1 (cold shock domain containing E1)
